Organism: Homo sapiens
Source: CM4AI KOLF21J CRISPRi Gene Perturbation Atlas, Harmonizome

Up-regulated genes (218):
CSNK2A3, IL16, FCMR, FPR1, RNASE6, SERTM2, CRYBA1, SERPINB11, DMRT1, TSPAN19, GOLGA6B, POLM, LCK, ARHGAP6, ZSCAN5B, WDR93, AP1M1, ONECUT3, C18orf63, SEC31A, LY6G6C, PRR29, TGM4, CAMTA1, BLOC1S3,
FCER2, DCLRE1A, PCDHA13, TMEM86B, TUBB8, RTL9, FRMD7, NRN1, UBE2N, TESPA1, TBC1D14, IHO1, GPR37L1, IL9R, NMUR1, IL22RA1, AZU1, CD160, STMND1, ARSI, PITX2, PSKH2, C5orf63, CD96, TRPV5,
BAHCC1, SIM1, ZNF396, BARX2, CAPN14, TBC1D4, PRICKLE4, HES2, GJC2, MCHR1, AKR1B15, CELA2A, MT1M, GIP, FIGN, PCDHB10, FBXO40, OXER1, OVOL1, CFAP299, ERCC6L, ARL14EPL, ZNF648, SNED1, DEPP1,
CMTM5, LRRN4CL, ZNF324B, NLRP1, CXCL14, BLNK, WNT4, RAP2A, CLEC14A, OLIG1, MAMDC4, DAO, OR1L8, ABHD1, SPEGNB, SAXO5, YIPF3, P2RY2, DRC4, COL13A1, CCDC17, SECISBP2, LRRC55, S100A16, ITPR2,
ALOX15B, PIRT, CLCA2, MAN2C1, LYSMD3, IL23R, BRIX1, HTR3B, OPRK1, ENDOU, KLRF1, COX6A2, FZD1, ADAM2, PROP1, ZNF728, TOPAZ1, PROKR1, SLC46A3, CD28, PADI1, MMD2, BTN3A3, NR1I3, GOLGA8M,
CFAP73, MMP19, DSC2, GCNT3, CATSPER4, ANGPTL8, SLC35A5, C1QTNF2, NFILZ, SDSL, PDIA2, RAP2C, ZCCHC12, CCDC154, CYP39A1, TMC2, LCN12, S100A14, VDAC3, FGR, ETNK1, MPP4, CATSPERD, INHBC, PIWIL3,
WFDC9, GNPNAT1, MYEOV, PABPC4L, GCKR, IAH1, DPF2, TSSK4, KCNK16, KASH5, RPA4, USP16, ATP1A4, HNF1B, RPLP1, SMIM41, AVP, ACTB, DDX4, NIBAN1, DLG4, ICAM2, THOC3, SOCS5, MS4A5,
NOP16, LDHC, KRABD2, MB, TAS2R5, USH1G, MRGBP, ADM5, RSPO1, LTBP2, OR56A4, FAM9B, GOLGA8N, ROPN1, GGT6, BEND5, PRPSAP2, PCDHA5, NIP7, LMNTD2, VTN, LGALS14, GPR21, SPDEF, GRIN1,
HERC5, LRRIQ4, SLC30A4, TDRD6, GPT, MYMK, RESP18, CELF6, TBPL2, C1QL2, F5, MYH7B, POTEI, CHRNA2, CPNE4, TRAF3IP3, CD300A, COLEC10

Silenced gene: CPNE7
